CPC006 HCC515 6H-qs 11-10.0
Homo sapiens, Enrichr library LINCS L1000 Chem Pert

Set type: genes differentially expressed after treatment with a drug or compound
Resource: https://clue.io/

Up-regulated or higher (20):
ANXA11, AQP1, BLCAP, CA4, CBFA2T2, CCND1, CDC25B, CSNK1G1, DRAM1, EPB41L2, ERAP1, FBXL12, HDAC6, IFNA2, KDM4B, SOX4, SPAG7, TWF2, USP22, ZNF83

Down-regulated or lower (9):
- ASRGL1 (asparaginase and isoaspartyl peptidase 1)
- CEP135 (centrosomal protein 135)
- HADH (hydroxyacyl-CoA dehydrogenase)
- HLTF (helicase like transcription factor)
- JPT2 (Jupiter microtubule associated homolog 2)
- L1CAM (L1 cell adhesion molecule)
- NR4A2 (nuclear receptor subfamily 4 group A member 2)
- PTMA (prothymosin alpha)
- SLC27A3 (solute carrier family 27 member 3)
